Organism: Rattus norvegicus
Source: Enrichr library DrugMatrix
Set type: genes differentially expressed in rat or human cells and tissues after a compound
Resource: https://ntp.niehs.nih.gov/drugmatrix/

Up-regulated or higher (306):
Aadac, Aasdhppt, Abcc2, Abhd2, Abi1, Acaa1b, Acadl, Acadm, Acads, Acox1, Acox2, Acsl1, Adh4, Adipor2, Adtrp, Aif1, Akr1c14, Akr1d1, Alas2, Aldh3a2, Amacr, Ang, Apoa1, Apoa2, Apoe,
Arf4, Arf5, Atp5mc2, Atp5pb, Atp5po, Baat, Bmp1, Bri3, Bzw1, C1qa, C1qb, C1qc, C4bpa, C4bpb, C5h1orf50, C9, Ca3, Ca5a, Calm2, Camk1, Canx, Capn15, Cavin3, Cbr4, Ccl6,
Cd1d1, Cd302, Cd74, Cdc42, Cdip1, Cdo1, Cebpa, Cept1, Ces1c, CES5, Cfi, Ciapin1, Clec4f, Cmpk1, Commd5, Comt, Cox5a, Cp, Cpd, Cpq, Cpt1a, Crem, Crot, Csad, Ctsc,
Ctsd, Ctss, Cyp2a2, Cyp2c11, Cyp2c22, Cyp2c6, Cyp8b1, Dapk1, Dazap1, Ddc, Depp1, Dhtkd1, Dio1, Dnajc12, Dnase1l3, Dpys, Dstn, Dusp7, Ebp, Echs1, Eci3, Egfr, Eif2s2, Eif3a, Eif4e2,
Emc3, Enpp1, Enpp2, Ephx1, Faap24, Fah, Fahd1, Fbp1, Fcna, Fgb, Fmo3, Fndc3a, Ftcd, Furin, Fyttd1, G6pc1, Gamt, Gc, Gchfr, Gckr, Gdi2, Gfm1, Ghdc, Gjb1, Gk,
Glod5, Gls2, Gnpnat1, Grpel1, Gstm1, Gstt3, Gucy1b2, Haao, Hacd2, Hacl1, Hand1, Hao2, Hbp1, Herpud1, Hibadh, Hmga2, Hmgcs1, Hoga1, Hp, Hpn, Hsbp1, Hsd17b2, Hsd17b6, Hsd3b7, Iah1,
Ifit3, Inhbe, Irf7, Irf9, Isoc2b, Itih3, Itih4, Jade1, Khk, Pnp, Kynu, Lamp2, Lcat, Ldha, Lgals3bp, Lgals8, LOC100910973, LOC498277, Maf, Mgat3, Mpc1, Mrpl18, Mrpl28, Mrpl9, Msmo1,
Mst1, Mtarc2, Nae1, Napa, Naxd, Ndufb8, Ndufv2, Nedd8, Nit2, Nlgn2, Nme3, Npm1, Nptxr, Nsa2, Oaf, Oas1k, Orm1, Otc, P4hb, Pbld1, Pcca, Pccb, Pck1, Pdia3, Perp,
Pfdn1, Pgrmc1, Phb2, Phpt1, Pigr, Pitpnb, Plaat3, Plac8, Pld2, Plg, Plpp3, Plrg1, Polr2f, Pon1, Ppp1cc, Ppp2r1b, Prdx2, Prdx4, Prodh2, Prph, Psma1, Psma5, Psma6, Psmb10, Psmb7,
Psmb9, Psme1, Pts, Puf60, Rab11a, Rab5if, Rab6a, Rbp1, Rcbtb2, RGD1561181, RGD1565889, Rida, Rnase4, Rnaset2, Rnh1, Rnls, Rpl10a, Rpp14, Rps17, Rps3a, RT1-Da, Scn4a, Sdhd, Sec11a, Selenof,
Selenop, Selenow, Sephs2, Serpina3n, Serpini2, Slc10a1, Slc19a2, Slc25a10, Slc27a2, Slc2a2, Slc37a4, Slc38a3, Slc6a18, Slco1a1, Slco2b1, Srrm2, Srsf5, Stat1, Stat2, Stmp1, Sub1, SULT1C1, Sult2a1, Swi5, Tacr1,
Tbce, Tfg, Thada, Timcc, Timm10, Tmbim6, Tmed2, Tmem14c, Tmem256, Tmem50a, Tpp1, Tram1, Trim5, Tsc22d1, Tspan12, Txn1, Txndc15, Tyrobp, Ube2b, Ube2l6, Ubl4a, Ugp2, Ugt2b15, Use1, Uso1,
Usp18, Usp5, Vdac2, Xylb, Zfhx4, Zfyve21

Down-regulated or lower (294):
Urah, Nudt4, Gsta3, Isca2, Fasn, Sult1a1, Zfp36l1, Sumo3, Tmem205, Ndufb11, F10, Exosc5, Gck, Src, Adhfe1, Rps19, Pdia5, Popdc2, Cdv3l1, Hspa8, Ammecr1l, Prodh1, Sod2, Nit1, Spp2,
Cycs, Inmt, Ninj1, Lyplal1, G0s2, Ola1, Cmc1, Dohh, Hspa5, Nherf1, Fmo5, Trap1, G3bp2, Alcam, C2, Bkgd, Mal2, Prdx1, Cops6, Mtarc1, Nop9, Sqor, Ifrd1, Uqcrh, Ppdpf,
Mif, Atp1b1, Hadhb, Csrp1, Proc, Psmb3, Nrbp2, Rpl23, Atp5f1c, Hrg, Parp16, Atp5mc1, Vegfa, Slpi, Sod1, Srd5a1, Immt, As3mt, Ssr2, Gars1, Xpo7, Ugdh, Wbp1l, Marchf6, Fbxo9,
Eef2, Samm50, Ctsf, Mrps9, Akap4, Pfkfb1, Mfn2, Grhpr, Rdh16, Pacc1, Mrpl15, Ccl22, Uqcrc2, Psmd2, Cisd3, Hnrnpk, Serpina3c, Enpp3, Nme2, Rad23b, Tmed10, Cth, Gbe1, Mag, Aadat,
Lypla1, Nrep, Degs1, Acly, Acp2, Tspan31, Agpat2, Echdc1, Ei24, Lipc, Dcxr, Tardbp, Cideb, Rps8, Cyp7a1, Chchd3, Anapc4, Rpl39, Ncln, Avpr1a, Osgin1, Kdelr1, Gda, Shfl, Nr1h4,
Ibsp, Prkar2a, Carhsp1, Ppp4r3a, Icam1, Erp29, Irak1, LOC120102456, Selenbp1, Dab2ip, Cfl1, Retsat, Cd14, Rbis, Stac3, Sparc, Nipsnap1, Oplah, Tgoln2, Vkorc1, Dgat2, Cops9, Polg2, LOC685548, Pcbp1,
Ndufs2, Cdc50a, Slc38a2, Cyp2e1, Cpn1, Kdelr2, Tubb4b, Serf2, Cox18, Park7, Tpt1, Ttc13, Itpa, Clu, Sdhb, Diaph1, Cyp4f6, Sult1e1, C5l1, Arid2, Ehhadh, Tfrc, Nnt, Ldhal1, Msrb1,
Upb1, Atp5mc3, Naa60, Nr0b2, Hmgn1, Tmed9, Cisd1, Rps6, Cbs, Tmem176a, Cmbl, Mpnd, Clpx, Kat2b, Rps20, Cyp3a23-3a1, Prr14l, Usp38, Fetub, Hbs1l, Mrps35, Tst, Stt3b, Atp2b1, Pemt,
Rpl21, Esd, Tmem150a, Ppp2ca, C13h1orf115, RGD1309362, Os9, Anapc11, Cyb5a, Prkd3, Acy1, Slc22a18, Adh1c, Rps11, Sert1, Fth1, Acsl4, Vdac3, Aldh6a1, Cyp1a2, Dusp3, Rpl6, Dlc1, Eif4g2, Akr1a1,
Fam91a1, Sc5d, Cyp3a18, Srm, Ahcy, Tsku, Creg1, Bsg, Rps15, Mdh2, Hikeshi, Lrp1, Clp1, Syvn1, Glul, RGD1564906, Mbl1, Ppa1, Mgat4b, Hhex, Ergic1, Wfdc2, Lman1, Map2k5, Nomo1,
Rnf8, Acaa2, Smad5, Hspe1, Vtn, Irf2bpl, Fmo1, Adss2, Plbd2, Cpb2, Phlda3, Ehd1, C1qbp, Tprg1l, Pecr, Nqo1, Adora3, Atp6ap2, Eif5, Mrps16, Atp5f1d, Pnrc1, Fam76a, Wbp2, Ppp1r3c,
Alb, Pah, Atf3, Prelid1, Mrps33, Tcp1, Pxmp2, Cyp3a9, Btg2, Smim14, HSD3B, Mgst1, Acta2, Tmem97, Pmvk, Atp5f1a, Ndufb7, Ubl3, Sigmar1

Set: 2378-Tetrachlorodibenzo-P-Dioxin-0.02 mg/kg in CMC-Rat-Liver-3d
